Set: Rat femur 27 weeks vs 53 weeks GDS509 aging:270
Species: Rattus norvegicus
Database: Enrichr library Aging Perturbations from GEO
Study: GDS509
Set type: genes differentially expressed between older and younger samples
Resource: http://www.ncbi.nlm.nih.gov/geo/

Up-regulated or higher (401):
Rps4x, S100a10, Usp19, Tspo, RT1-T24-4, Myl12a, Cnn1, Nedd4, Slc3a2, Ppp2r1a, Sdhaf2, Lmna, Jup, Rpl28, Col5a2, Tmem214, Plpp1, Pf4, Klf6, Tomm6, Comp, Calr, Dusp1, Crabp2, Rpl12l2,
Egr1, Rps18, Twf1, Pdk4, P4hb, Natd1, Rab11fip3, RT1-CE16, Runx1, Itga7, Psmc5, Ptma, Sdc4, P4ha1, Phb2, Rpl9, Tpi1, Hnrnpab, Pfn1, Stk10, Nudt4, Mmp2, Rpl6, Junb, Bgn,
Myf6, Thy1, Ccnl1, Tmed2, Dcaf6, Myl4, Elob, Mt2, Thbs4, Fos, Prdx1, Bax, Rps3a, Fblim1, Cd74, Ctsl, Tmsb4x, Tubb5, Tomm20, Lgals1, Igfbp6, Eef1a1, Plaur, Rplp0, Rpsa,
Litaf, Capn6, Cuta, Pmepa1, Tsc22d1, Hapln1, Tnni1, Dcakd, Cnn3, Csrp2, Gnai2, Cdk4, Plin2, Dclk1, Pdyn, Gpc1, Arf6, Rps7, Lamc1, Plod2, Eif4g2, Rrad, Mrfap1, Btg2, Rps16,
H2AFX, Anxa6, Pcbp4, Nedd8, Tpt1, Cops7a, Crtap, Hspa8, Prnp, Metap2, Psmd11, Anapc5, Serpinh1, Ywhaq, Rpl3, Nnt, Lrrc59, Acta2, Uso1, Tspan3, Scarb1, Rab12, Mt1a, Tmsb10, Capn2,
Gng10, Myl6b, RT1-Ba, Sdcbp, ZH16, Rpl15, Eif3b, Ucp2, Rpl35, Dbn1, Itgb1, Tmbim6, Chrna1, Chrng, Gabarap, Postn, Cdc37, Cdkn1a, Tcn2, Pip4p1, Tmem259, Acan, Atp5f1d, Eif2s3, Dync1h1,
Rabac1, RT1-Da, Myadm, C1s, Rps21, Rhob, RT1-Db1, Rpl13a, Actn4, Hyal2, Arf4, Ptgs2, Grn, Ap2m1, Rcn3, Sparcl1, Klk1, Timp1, Rhoc, Cdipt, Ywhab, Emp1, Csrp1, Rab13, RT1-A,
Ahnak, Tmed10, Loxl1, Grb10, Mycbp2, Rap1b, Taf10, Pros1, Nucb1, Ptov1, Tmem47, Pkm, Rpl19, Ptp4a1, Olr1469, Ptms, Nme2, Ttc3, Fmod, Tuba1c, Uba52, Cd151, Actc1, Zfp36, Eif2s1,
Pdlim1, Mmp14, Bclaf1, Mapk3, Kank2, Rps27a, Pdpn, Gnb2, Ywhaz, Nr4a1, Nupr1, Ppp2cb, Rpl14, Tnc, Col12a1, F2r, Rps2, Snrpel1, Eno1, Cd63, Rab6a, Eif3d, RT1-CE12, Ywhah, Bsg,
Rps10, Rpl23, Rpl31, Lxn, Eif2b2, Tgfb3, Plau, Bnip3l, Prss35, Cd81, Dad1, Reln, Tuba1b, Il4r, Pgam1, Tuba1a, Grina, Fabp6, Col5a1, Arl1, Flnc, Clta, Calm2, Flot1, Pdap1,
Tp53, Rpl10, Ggcx, Ninj1, Eef2, Plec, Pitpna, Ssr3, Tnnt2, Cd82, Ccl2, Morf4l2, Rps27l, Serpine1, Paics, C1qtnf6, Pde4b, Eif4e2, S100a8, Srpx, P3h4, Actg2, Tpm4, Gaa, Prmt1,
Akt1, RT1-A2, Vim, Rps15, Capza2, Arf1, Txn2, Picalm, Ftl1, Plat, Tnn, Prr13, Tubb2b, Tpm3, Gdi2, Calu, Sult5a1, Spon1, Atf3, Prkar1a, Slc7a5, Cebpb, Ap2s1, Raf1, Fstl1,
Cd59b, Lamp1, Pttg1ip, Dlg4, Basp1, Cav1, Pea15, Ddah1, Rpl29, Plagl1, Plod1, Hnrnpk, Arf5, Arpc4, Vmp1, Timp2, Aebp1, Golga2, Bin1, Prdx2, Churc1, Rpl18a, Ndufc2, Ctsb, Myl6,
Rpl37, Gja4, Vat1, Rps12, mt-Nd5, S100a9, Copz1, Ltbp1, Hdlbp, Pdia3, Tagln, Ppp1ca, Zfand6, Cltc, Rps26, Cxxc5, Dnm3, Timm23, Papss2, Pdlim4, Reep2, Rpl8, Errfi1, Plod3, Gabarapl2,
Tma7, Snrnp70, Rpl24, Rps3, Rpl26, Gnas, Rpl10a, Myh3, Ddx3x, Ifitm3, Cacna2d1, Myog, Sec61b, Des, Actb, Rpl27a, Lox, Slc29a1, Ece1, Fn1, Sparc, Crispld2, Txnrd1, LOC257642, Copz2,
Use1, Anxa1, Cd200, Col2a1, Pcolce, Map1lc3a, Hmgb2l2, Dnm1, Gpx7, Actg1, Ratnp-3b, Rpl11, Cxcl13, Rpl12, Eif4a2, Igf1, LOC100361879, Tln1, Frmd6, Psmb1, Dab2, Arpc1b, Hmgb1-ps33, Clu, Ces1dl1,
Rpl18

Down-regulated or lower (198):
Acadm, Acp5, Acta1, Actn2, Ago2, Akr1a1, Aldh2, Aldoa, Alpl, Ampd1, Apoe, Arsb, Asb2, Asph, Atp1a2, Atp1b3, Atp2a1, Atp5f1a, Atp5f1e, Atp5pb, Atp5pd, Atp5po, Atp6v0c, Atp6v1a, Atp6v1d,
B2m, Bag6, Bglap, Blvra, Ca3, Canx, Capg, Casq1, Cbx1, Ccng1, Cd53, Cdc42, Ckb, Ckm, Ckmt2, Cnbp, Col11a1, Col1a1, Col1a2, Col3a1, Cox4i1, Cox5a, Cox5b, Cox6a2, Cox7a2,
Cox7b, Cox8a, Cox8b, Coxfa4, Creg1, Crp, Cryab, Cst3, Ctsk, Cxcl10, Cyb5a, Cyba, Cyc1, Cycs, Dynlrb1, Eln, Eno3, Fabp3, Fabp4, Fabp5, Gal, Gapdh, Gas6, Gpx1, Gpx3,
Gstm2, Gusb, HBA1, Hbb-b1, HNRNPA3-PS1, Hnrnpf, Hspb6, Ibsp, Igf2r, Klf9, Klhl41, Ldha, Ldhb, Lgals3, Hbbl1, LOC100363434, Rps24l7, Rpl19l4, LOC100366233, LOC499355, LOC501503, Ndufs6, Rpl32l3, Cox6b1,
Lpl, Lum, Lyz2, Mdh1, Mgp, Mmp12, Mmp13, Mmp9, Mpc1, mt-Atp6, mt-Co1, mt-Co2, mt-Co3, mt-Cytb, mt-Nd1, mt-Nd2, mt-Nd4, Mt3, Mx1, Mx2, Mybpc1, Mybpc2, Myh1, Myh2, Myh4,
Myh6, Myh7, Myl1, Myl11, Myl2, Myl3, Myl9, Ndrg2, Ndufa5, Ndufa8, Ndufab1, Ndufb10, Ndufb2, Ndufb3, Ndufb4, Ndufb6, Ndufb8, Ndufb9, Ndufc1, Ndufs7, Ndufv2, Neb, Ca2, Omd, Pabpc4,
Park7, Pfkm, Pgam2, Ppp1cb, Psmb4, Psmd2, Pstpip1, Ptgis, Ptgs1, Pth1r, Pvalb, Pygm, Rab10, Cd36l1, Rpl17, Rpl17-ps1, Rpl39, Rpl3l, Rpl4, Rpl7a, Rplp2, Rps11, Rps15a, Rps17, Rps25,
Rps29, Rps8, Rps9, S100a4, Scd, Scn1b, Serinc1, Serping1, Slc25a4, Slfn2, Sod2, Spp1, Tcap, Tgfb1, Tnnc2, Tnni2, Tnnt3, Tpm1, Ubb, Ubc, Uqcrc2, Uqcrfs1, Ybx1, Ybx3
